# JQ-1

Organism: Homo sapiens
Source: Enrichr library Proteomics Drug Atlas 2023
Set type: proteins whose abundance changes after treatment with a compound
Resource: https://www.nature.com/articles/s41587-022-01539-0

Up-regulated or higher (145):
- ABCA3 (ATP binding cassette subfamily A member 3)
- ABCB1 (ATP binding cassette subfamily B member 1)
- ABLIM2 (actin binding LIM protein family member 2)
- ACSL1 (acyl-CoA synthetase long chain family member 1)
- ADI1 (acireductone dioxygenase 1)
- AHNAK2 (AHNAK nucleoprotein 2)
- ALAD (aminolevulinate dehydratase)
- ANGPTL4 (angiopoietin like 4)
- AP1S2 (adaptor related protein complex 1 subunit sigma 2)
- APLP2 (amyloid beta precursor like protein 2)
- ARG2 (arginase 2)
- ARL15 (ARF like GTPase 15)
- ARVCF (ARVCF delta catenin family member)
- ASNS (asparagine synthetase (glutamine-hydrolyzing))
- ATG2A (autophagy related 2A)
- AZGP1 (alpha-2-glycoprotein 1, zinc-binding)
- BAIAP2 (BAR/IMD domain containing adaptor protein 2)
- BAIAP3 (BAI1 associated protein 3)
- BCL6 (BCL6 transcription repressor)
- CA8 (carbonic anhydrase 8 (inactive))
- CAPN5 (calpain 5)
- CASTOR2 (cytosolic arginine sensor for mTORC1 subunit 2)
- CCDC186 (coiled-coil domain containing 186)
- CCND1 (cyclin D1)
- CCND3 (cyclin D3)
- CCNDBP1 (cyclin D1 binding protein 1)
- CDKN1A (cyclin dependent kinase inhibitor 1A)
- CDKN1B (cyclin dependent kinase inhibitor 1B)
- CKB (creatine kinase B)
- CKM (creatine kinase, M-type)
- CLU (clusterin)
- CPEB4 (cytoplasmic polyadenylation element binding protein 4)
- CRISPLD2 (cysteine rich secretory protein LCCL domain containing 2)
- DAAM1 (dishevelled associated activator of morphogenesis 1)
- DCXR (dicarbonyl and L-xylulose reductase)
- DEPDC7 (DEP domain containing 7)
- DGAT1 (diacylglycerol O-acyltransferase 1)
- DGKQ (diacylglycerol kinase theta)
- DHRS2 (dehydrogenase/reductase 2)
- DLGAP4 (DLG associated protein 4)
- DNAH12 (dynein axonemal heavy chain 12)
- DOP1B (DOP1 leucine zipper like protein B)
- DUSP14 (dual specificity phosphatase 14)
- EFNB2 (ephrin B2)
- ENDOG (endonuclease G)
- EPPK1 (epiplakin 1)
- ESPN (espin)
- FAM234A (family with sequence similarity 234 member A)
- FBXO21 (F-box protein 21)
- FBXO33 (F-box protein 33)
- FNBP1 (formin binding protein 1)
- FTH1 (ferritin heavy chain 1)
- FTL (ferritin light chain)
- GBA2 (glucosylceramidase beta 2)
- GCH1 (GTP cyclohydrolase 1)
- GFPT2 (glutamine--fructose-6-phosphate transaminase 2)
- GKAP1 (G kinase anchoring protein 1)
- GLCE (glucuronic acid epimerase)
- GLS (glutaminase)
- GLUL (glutamate-ammonia ligase)
- GM2A (ganglioside GM2 activator)
- H1-0 (H1.0 linker histone)
- HAL (histidine ammonia-lyase)
- HELZ2 (helicase with zinc finger 2)
- HEXIM1 (HEXIM P-TEFb complex subunit 1)
- IRX4 (iroquois homeobox 4)
- JUN (Jun proto-oncogene, AP-1 transcription factor subunit)
- KCTD21 (potassium channel tetramerization domain containing 21)
- KDM3A (lysine demethylase 3A)
- KIAA0513 (KIAA0513)
- L1CAM (L1 cell adhesion molecule)
- LRCH4 (leucine rich repeats and calponin homology domain containing 4)
- MAP2 (microtubule associated protein 2)
- MAPK8IP3 (mitogen-activated protein kinase 8 interacting protein 3)
- MAPRE2 (microtubule associated protein RP/EB family member 2)
- MERTK (MER proto-oncogene, tyrosine kinase)
- MICA (MHC class I polypeptide-related sequence A)
- MIDN (midnolin)
- MT1E (metallothionein 1E)
- MT1X (metallothionein 1X)
- MT2A (metallothionein 2A)
- MTM1 (myotubularin 1)
- MTRES1 (mitochondrial transcription rescue factor 1)
- NARF (nuclear prelamin A recognition factor)
- NEU1 (neuraminidase 1)
- NGFR (nerve growth factor receptor)
- NPTXR (neuronal pentraxin receptor)
- OAT (ornithine aminotransferase)
- ODC1 (ornithine decarboxylase 1)
- OGDH (oxoglutarate dehydrogenase)
- PAG1 (phosphoprotein membrane anchor with glycosphingolipid microdomains 1)
- PCSK6 (proprotein convertase subtilisin/kexin type 6)
- PEAK1 (pseudopodium enriched atypical kinase 1)
- PEG10 (paternally expressed 10)
- PGM2L1 (phosphoglucomutase 2 like 1)
- PLD3 (phospholipase D family member 3)
- PLOD2 (procollagen-lysine,2-oxoglutarate 5-dioxygenase 2)
- PLXNA3 (plexin A3)
- PNPLA2 (patatin like domain 2, triacylglycerol lipase)
- POF1B (POF1B actin binding protein)
- PPL (periplakin)
- PPP1R13B (protein phosphatase 1 regulatory subunit 13B)
- PPP1R15A (protein phosphatase 1 regulatory subunit 15A)
- PTTG1IP (PTTG1 interacting protein)
- RTL8C (retrotransposon Gag like 8C)
- RYBP (RING1 and YY1 binding protein)
- S100A2 (S100 calcium binding protein A2)
- SDCBP (syndecan binding protein)
- SERINC5 (serine incorporator 5)
- SERPINI1 (serpin family I member 1)
- SFN (stratifin)
- SGSH (N-sulfoglucosamine sulfohydrolase)
- SLC9A1 (solute carrier family 9 member A1)
- SLFN5 (schlafen family member 5)
- SMPD1 (sphingomyelin phosphodiesterase 1)
- SORBS1 (sorbin and SH3 domain containing 1)
- SPATA2L (spermatogenesis associated 2 like)
- SRXN1 (sulfiredoxin 1)
- STK17A (serine/threonine kinase 17a)
- STX12 (syntaxin 12)
- STXBP1 (syntaxin binding protein 1)
- SYNJ1 (synaptojanin 1)
- TAOK3 (TAO kinase 3)
- TAX1BP3 (Tax1 binding protein 3)
- TGFB1 (transforming growth factor beta 1)
- THEMIS2 (thymocyte selection associated family member 2)
- TM7SF2 (transmembrane 7 superfamily member 2)
- TNFRSF6B (TNF receptor superfamily member 6b)
- TOR1B (torsin family 1 member B)
- TPPP (tubulin polymerization promoting protein)
- TPRN (taperin)
- TRIM29 (tripartite motif containing 29)
- TRIM36 (tripartite motif containing 36)
- TSPYL1 (TSPY like 1)
- TST (thiosulfate sulfurtransferase)
- UBR3 (ubiquitin protein ligase E3 component n-recognin 3)
- ULK1 (unc-51 like autophagy activating kinase 1)
- USP20 (ubiquitin specific peptidase 20)
- VGF (VGF nerve growth factor inducible)
- VWA5B2 (von Willebrand factor A domain containing 5B2)
- WDR47 (WD repeat domain 47)
- ZER1 (zyg-11 related cell cycle regulator)
- ZFP36 (ZFP36 zinc finger CCCH-type)
- ZFYVE1 (zinc finger FYVE-type containing 1)
- ZNF654 (zinc finger protein 654)

Down-regulated or lower (147):
PLAU, MCM10, PCSK9, TCF7, TMCO4, RAD54L, RBM47, WDR76, CEP72, HS3ST1, PWWP3A, GRHL2, HOXB8, TYRO3, PDE4B, PRSS23, ANKRD24, KIF22, PRSS8, ADGRG1, PHF19, ARHGEF40, RCHY1, ZHX2, RINL,
ADGRG6, IRS1, ZNF12, SLC2A3, ASIC1, CBX7, HS6ST2, DEPDC1, DNAH14, AREG, ZBTB20, HNF4A, E2F2, ZNF507, ELFN2, KITLG, CTHRC1, TFPI, ZSCAN32, MROH6, MMACHC, PRAME, MMP14, SLC38A5, IFIT1,
SEMA3A, TRIP6, FMNL3, ELF3, CYP24A1, EXPH5, KLK6, ZNF114, HOXA7, IFT70B, ZNF584, FBRSL1, AKAP12, LTBP3, PPRC1, BRCA1, ANO1, ESCO2, SYTL3, TSPAN5, FZD2, ALPK3, CFAP97, CCDC102A, GALNT5,
NAV3, ENKD1, PLCB4, KIRREL1, M1AP, SGO1, ZFP37, GALNT14, GPAT2, ZNF618, SLC12A8, NR4A1, LIMCH1, ARID3A, TRIM7, KRT222, NAGPA, RAB3IL1, ARHGAP19, GMNN, HEXIM2, OTUB2, PIMREG, TNS3, RIN3,
SCARA3, PLD6, EREG, MSANTD3, TFAP4, FBLIM1, DUSP9, ZBTB24, ADAM19, CCDC9B, ELFN1, RREB1, IFIT3, IL27RA, PLSCR1, RBL2, ITPRID2, TNS1, TACSTD2, SERPINE1, CBX6, CDCA7, BRD7, CHST3, LTBR,
TNS4, PHC1, YAP1, ESRP1, PLIN2, GDF15, ERRFI1, ADGRF1, DDR1, DUSP4, COX10, OBSL1, G2E3, KCNN4, TRAF5, JADE2, RAB29, CUEDC2, TRIB3, TFDP2, MACC1, DCLRE1A
